Organism: Homo sapiens
Source: Enrichr library Ligand Perturbations from GEO
Set type: genes differentially expressed after treatment with a ligand
Resource: http://www.ncbi.nlm.nih.gov/geo/

Up-regulated or higher (309):
CKMT1B, IER3, TIAL1, RPL22L1, IGFBP3, SPINT2, FGL2, NFKB2, RPL36A, GAS5, NFKB1, RPL27, LOC100912041, NT5E, TFRC, EEF1E1, TRIT1, CFAP144P1, IFNGR2, NINJ1, S100A5, PRRC2B, PPIP5K1, ISG20, RASSF6,
RPS29, LOC100363783, ACSL4, CASP4, RPL27A, IL15, DDX39B, LOC652955, NUP210, CNKSR3, LMBRD1, PCSK2, RPS19, LASP1, RPS3A, BACE2, RGD1562079, RPL13A, FAS, GLRX3, USP3, PSME2, CXCL10, BTG1, UBD,
PSMB9, MYCBP2, MBD1, MAPK6, MAPK3, ENC1, AGRN, RPS25, FHL2, HDAC11, PACC1, RPL35, JPT2, ATP8B1, PARP14, GRINA, MVP, CSTF2T, LOC100365106, GADD45A, UBC, CCNH, EXOC6, HIVEP1, ZC3H12A,
NUB1, AK3, RGD1309540, RGD1310553, NFKBIA, IL13RA1, LSR, TNIP1, HTRA2, TXNRD1, CXCL1, SNX11, TMEM150C, DTX2, NDUFA1, LRP11, ARRDC1, RGD1565641, SDF4, GHITM, RAPGEF5, ATP5F1E, CXCL2, SEMA4B, RETREG1,
CEBPG, LOC100911177, RPL21, CNBP, CDC42EP3, COX7C, SOD2, CDH1, PHC2, PNRC1, MTFR1, RAB11FIP3, STX7, MICALL2, LXN, PPP1CC, TCAF2, GADD45B, RAMAC, RPL34, CHMP5, SQSTM1, GRB14, SLC25A4, IGF1R,
SMIM3, ACSL5, RAB21, MAP2K3, RIPK2, TMEM252, LOC687609, TUBA1C, ENO1, NRP1, LITAF, MTMR7, FRMD8, TSLIG3A, RIPK4, TRIM5, GRAMD2B, HS2ST1, SLC39A1, ELF3, PARP8, LRP4, S100A10, RPL17, LOC100912446,
PSMB8, EZR, LGALS5, TNRC6C, SEMA4A, LOC100363331, ODC1, RRAS2, LTB, MAPKAPK2, CLIC1, LOC102556004, UBA52, GBP2, CLIC2, HSPA5, PTBP3, STARD5, RBM47, TRAFD1, UBE2E1, LOC688637, ARG1, SAT1, DAB2IP,
ARPC5, IFI44L, TNKS2, RASSF3, FNDC3B, CNOT12, STING1, B2M, G3BP1, ATP11A, UBE2H, RNF14, RPS6KA6, SMPD3, PDZK1IP1, NEURL3, NT5C3A, HMGN2, MCL1, ZMIZ1, STAP2, STAT3, RGD1563091, LOC102549726, PSMB2,
PAWR, VPS37A, RPS27, SUN2, ABCG3L4, CCL20, NFKBIZ, EIF6, TP53, RNF115, PDE9A, TJP3, ICAM1, H2AZ1, SYNJ1, SPINT1, SSBP3, NFKBIE, ARHGAP8, DTX3L, P8, PPP1R15A, F11R, TP53INP2, CIB1,
CKS2, DDIT3, NMT1, ALCAM, HNRNPH1, ATP5MC1, B3GALNT1, SHQ1, ETL4, RPS21, WRNIP1, LOC500956, TLCD4, SEMA3C, PLEKHM1, MTMR14, TOMM7, LOC100363838, AKIRIN1, RT1-M3-1, STX6, TP53I11, RGD1565002, ALDOA, FUCA1,
TRAF4, SLC2A2, NPDC1, TYK2, CABLES2, IAPP, UBE2E3, UBA2, MRPL22, SEZ6, TES, RELT, TSR1, UBE2Z, LY6E, PAK4, RPS8, RAB5A, SDC4, PSMA6, KLF10, LOC502894, SLC30A7, SLC11A2, BIRC3,
PKDCC, DUSP5, UGDH, FAM89B, PPP4R2, FAT1, WTAP, ABCG3L1, CXCL11, RCL1, CGRRF1, LGALS3BP, MFN2, IRF1, CXCL16, DZIP1L, SLC37A1, MICU3, RFX5, BCL10, LOC678880, PDCD10, LRRC42, ATP2A3, RPL37,
GLUL, CHMP2A, CALCB, JAK2, DLG1, RPL31, TACC2, CD83, PIM2

Down-regulated or lower (291):
ACSL3, ACTB, ACTG1, ADH5, AKAP7, AKR1C19, ALDOB, AMBP, ANKRD10, ANP32B, AP1S2, AP2M1, APH1A, APP, APPL2, ARMCX2, ASNS, ASPM, ATL2, ATP1A1, ATP2A2, ATP5F1A, ATP5F1B, ATP5F1C, ATP5MC3,
ATP5PD, ATP6V0C, ATP6V1B2, ATP6V1E1, B4GALT6, BCAS2, BEX4, BTBD3, BTG3, CACNA2D1, CALM3, CALML4, CAND1, CCDC61, CCK, CCND2, CD164, CDK1, CENPF, CFL1, CHCHD10, CHGA, CHIC1, CIC, CLTC,
CLTRN, CNIH1, CORO1C, CSNK2B, CSRP2, CYCS, CYP51A1, DCAF7, DEK, DEPDC1, DHCR24, DHCR7, DHX9, DIO2, DISP2, DNAJC6, DPYSL2, DYNLL1, DYNLL2, EGR1, EIF4A1, EIF4G2, EMC2, ENTPD3, ERP29,
ETNK1, ETV1, FAM111A, FAM135A, FIS1, FOXA2, FOXJ3, FTL, G0S2, GAPDH, GARS1, GCG, GDAP1, GDE1, GLUD1, GNAS, GNB2, GOT1, GPI, GPRASP1, GPSM2, GRAMD1C, GSTO1, GTF2IRD1, HADH,
HDAC2, HMGCR, HMGCS1, HMGN1, HNF1A, HNRNPA0, HNRNPA3, HNRNPL, HNRNPU, HSD17B12, HSP90AA1, HSP90AB1, HSP90B1, HSPA8, HSPD1, HSPE1, ID1, INS1, INSIG1, INTS6L, IPO9, IRS2, KDELR1, KDELR2, KDM2B,
KIF11, KIF20B, KIT, KLHL7, KMT5A, KRTCAP2, LDB1, LMO4, LOC100360507, LOC100363005, LOC363306, LOC501091, LOC683077, LOC691995, LRRC73, LRRN2, MAP1B, MAPRE1, MAPT, MARK3, MATR3, MCM4, MCM6, MDH1, MID1IP1,
MKI67, MRPL18, MRPL27, MSMO1, MT-ND1, MTCH1, NACA, NAP1L5, NCBP1, NDRG1, NDUFA12, NDUFB6, NDUFC2, NEDD4, NEUROD1, NKX2-2, NKX6-1, NONO, NOP10, NPM1, NPY, NR4A2, NRSN1, NSMCE4A, NUCB2,
NUF2, NUP205, OCIAD1, OPN3, OXCT1, OXR1, PAFAH1B1, PAICS, PBX3, PCBD1, PCNA, PDAP1, PDCD5, PDIA3, PELI1, PGRMC1, PHTF2, PLCXD3, PLP2, PLPPR4, PNMA8B, PPIA, PPP1CA, PPP1R14B, PPP1R1A,
PPP2R1A, PPP2R2B, PRDX1, PRELID3B, PREPL, PRKAR2B, PRLR, PRNP, PRPH, PSAP, PSMB7, PTGES3, PTMA, QDPR, RAB28, RAB3A, RAB6A, RAD21, RAPGEF2, RBBP7, RCAN2, REEP3, RGD1306058, RGD1307100, RGD1563348,
RGD1566052, RHOA, RNF10, RPL15, RPL18, RPL7A, RPL8, RPS18, RPS2, RRM2, RSRC1, RTN3, RTN4, SEC24D, SEL1L, SETD8-PS1, SFR1, SKP1, SLC24A2, SLC25A1, SLC25A5, SLC71A1, SNAP25, SNCB, SNRPD3,
SNRPN, SPCS3, SPTAN1, SQLE, SRSF1, SUOX, SWI5, TAX1BP1, TM2D1, TMED2, TMEM109, TMEM130, TMEM185A, TMX1, TPM4, TRIM2, TRIM35, TSHZ1, TSPAN3, TTC3, TXNDC15, TXNIP, UBA1, UBE2QL1, UBE2S,
UBQLN2, UBXN4, UMPS, VDAC1, VDAC3, VKORC1, VLDLR, VWA5B2, WDR6, XPO1, YTHDC1, YWHAZ, ZFP367, ZFP706, ZFP91, ZH16

Gene set: Interleukin 1β_rat_insulinoma cell line (Pdx1 overexpression)_GDS4332_ligand:200
Study: GDS4332
